# Cloxacillin (sodium)_AN3 CA

Organism: Homo sapiens
Source: Harmonizome dataset Tahoe Therapeutics Tahoe 100M Perturbation Atlas
Set type: drug perturbation
Association: gene-drug perturbation associations by differential expression of gene following drug perturbation
Measurement: gene expression by RNA-seq

Cloxacillin (sodium) perturbation in AN3 CA cell line (Tahoe Therapeutics)

Increased expression (100):
- MEST (mesoderm specific transcript)
- VEGFA (vascular endothelial growth factor A)
- SFPQ (splicing factor proline and glutamine rich)
- IGF2 (insulin like growth factor 2)
- HSP90AB1 (heat shock protein 90 alpha family class B member 1)
- EIF4G2 (eukaryotic translation initiation factor 4 gamma 2)
- PNN (pinin, desmosome associated protein)
- TRIO (trio Rho guanine nucleotide exchange factor)
- PDE4D (phosphodiesterase 4D)
- FNDC3B (fibronectin type III domain containing 3B)
- EEF1A1 (eukaryotic translation elongation factor 1 alpha 1)
- PRKDC (protein kinase, DNA-activated, catalytic subunit)
- PSMD14 (proteasome 26S subunit, non-ATPase 14)
- CCNL1 (cyclin L1)
- SCAF8 (SR-related CTD associated factor 8)
- BRD4 (bromodomain containing 4)
- SRRM2 (serine/arginine repetitive matrix 2)
- SOS1 (SOS Ras/Rac guanine nucleotide exchange factor 1)
- UTRN (utrophin)
- PDE10A (phosphodiesterase 10A)
- PCDH7 (protocadherin 7)
- RALGAPA1 (Ral GTPase activating protein catalytic subunit alpha 1)
- KMT2E (lysine methyltransferase 2E (inactive))
- DST (dystonin)
- TRA2B (transformer 2 beta homolog)
- ENAH (ENAH actin regulator)
- HUWE1 (HECT, UBA and WWE domain containing E3 ubiquitin protein ligase 1)
- EZR (ezrin)
- CSDE1 (cold shock domain containing E1)
- RTN4 (reticulon 4)
- TAOK1 (TAO kinase 1)
- SMARCA1 (SNF2 related chromatin remodeling ATPase 1)
- XPO1 (exportin 1)
- ZMYM2 (zinc finger MYM-type containing 2)
- MYH9 (myosin heavy chain 9)
- DNAJC5 (DnaJ heat shock protein family (Hsp40) member C5)
- RCOR1 (REST corepressor 1)
- TRA2A (transformer 2 alpha homolog)
- NSMCE2 (NSE2 SUMO ligase component of SMC5/6 complex)
- CSNK1A1 (casein kinase 1 alpha 1)
- MAN1A2 (mannosidase alpha class 1A member 2)
- RPS6KC1 (ribosomal protein S6 kinase C1)
- HNRNPA1 (heterogeneous nuclear ribonucleoprotein A1)
- STAT1 (signal transducer and activator of transcription 1)
- PTK2 (protein tyrosine kinase 2)
- MGAT5 (alpha-1,6-mannosylglycoprotein 6-beta-N-acetylglucosaminyltransferase)
- KIF1B (kinesin family member 1B)
- TIAM2 (TIAM Rac1 associated GEF 2)
- HNRNPM (heterogeneous nuclear ribonucleoprotein M)
- SIPA1L1 (signal induced proliferation associated 1 like 1)
- SMC1A (structural maintenance of chromosomes 1A)
- FTH1 (ferritin heavy chain 1)
- IGF2BP3 (insulin like growth factor 2 mRNA binding protein 3)
- NCKAP1 (NCK associated protein 1)
- BRD2 (bromodomain containing 2)
- HMGA2 (high mobility group AT-hook 2)
- TRIP12 (thyroid hormone receptor interactor 12)
- WWC2 (WW and C2 domain containing 2)
- HIVEP2 (HIVEP zinc finger 2)
- GIGYF2 (GRB10 interacting GYF protein 2)
- POTEF (POTE ankyrin domain family member F)
- OGA (O-GlcNAcase)
- ZFP36L1 (ZFP36 like 1 zinc finger CCCH-type)
- HELLS (helicase, lymphoid specific)
- ID2 (inhibitor of DNA binding 2)
- SMARCC1 (SWI/SNF related BAF chromatin remodeling complex subunit C1)
- PDE4B (phosphodiesterase 4B)
- BTBD9 (BTB domain containing 9)
- ARID1A (AT-rich interaction domain 1A)
- ARHGAP26 (Rho GTPase activating protein 26)
- RBM39 (RNA binding motif protein 39)
- EIF4G1 (eukaryotic translation initiation factor 4 gamma 1)
- VMP1 (vacuole membrane protein 1)
- FARS2 (phenylalanyl-tRNA synthetase 2, mitochondrial)
- UBR2 (ubiquitin protein ligase E3 component n-recognin 2)
- YAP1 (Yes1 associated transcriptional regulator)
- ASH1L (ASH1 like histone lysine methyltransferase)
- SLC2A3 (solute carrier family 2 member 3)
- LUZP1 (leucine zipper protein 1)
- NFYA (nuclear transcription factor Y subunit alpha)
- ERBIN (erbb2 interacting protein)
- EXOC6B (exocyst complex component 6B)
- NCAPG2 (non-SMC condensin II complex subunit G2)
- EIF4G3 (eukaryotic translation initiation factor 4 gamma 3)
- LMO7 (LIM domain 7)
- EEF2 (eukaryotic translation elongation factor 2)
- N4BP2L2 (NEDD4 binding protein 2 like 2)
- IPO5 (importin 5)
- TENT2 (terminal nucleotidyltransferase 2)
- IPO7 (importin 7)
- TMEM41B (transmembrane protein 41B)
- HNRNPU (heterogeneous nuclear ribonucleoprotein U)
- NRDC (nardilysin convertase)
- GMDS (GDP-mannose 4,6-dehydratase)
- ITGB1 (integrin subunit beta 1)
- ADAM17 (ADAM metallopeptidase domain 17)
- SLTM (SAFB like transcription modulator)
- EIF3A (eukaryotic translation initiation factor 3 subunit A)
- YBX1 (Y-box binding protein 1)
- CEP250 (centrosomal protein 250)

Decreased expression (100):
PRKG1 VIM GAPDH IMMP2L PTMA NFIB MGP PEG10 NFIA RPS24 TPK1 TMSB10 RPL35A RPLP1 COL1A2 MEOX2 RPS4X RPL23 IER3 MT2A RPS8 LINGO2 ZEB1 ACTG1 RPLP2
RPS19 RNF130 IGF2R RPS27A RPL37 RPS23 RPL12 RPS12 RPL37A RPLP0 LCORL NAMPT SOX4 RHOBTB3 CENPF MARCHF6 PDGFC RPS5 RPL34 RPS14 TPT1 EIF1 S100A9 HSPA5 RPL28
MEIS2 FBXL7 TMSB4X RPS10 RPL31 RAB7A FOXO3 RPS29 RPL36 TUBB SREBF2 RPS25 KDM3B RPL11 TPST1 RPL26 ARL6IP1 CHKA RPL7 ZNF532 RPL32 RACK1 FTL TET1 PIK3C2A
RREB1 SLC25A36 RPS11 MICU1 SBF2 RPS3 SUPT3H PGK1 TPI1 SBNO1 LOC112694756 RPS6 EXOC4 KANTR RPL38 JAM3 CHD6 FOXC1 FOXP1 STAT3 UVRAG RFX7 NPR2 ACSL4 DENND1A
